Organism: Homo sapiens
Source: Enrichr library LINCS L1000 Chem Pert
Set type: genes differentially expressed after treatment with a drug or compound
Resource: https://clue.io/

Up-regulated or higher (21):
ARHGAP25 ARIH1 ATP2B1 BAHCC1 BMP10 C1orf35 CBFA2T2 CHRDL1 CLDN15 CLEC4M CPN2 CPNE6 CYP51A1 DNAI2 GNB5 NAXD NOTCH1 NRG1 PDE4DIP PTGES TMEM230

Down-regulated or lower (13):
BRD3OS, ZNF821, ARG2, PPP2R5D, ATP6V0E1, CASP10, P4HA2, LSM14A, CHRD, IMPG1, ABHD6, ODR4, ACOX1

Set: CPC011 VCAP 24H-BRD-K29113274-10.0
